CPC019 HT29 6H-BRD-K28120860-10.0
Homo sapiens, Enrichr library LINCS L1000 Chem Pert

Set type: genes differentially expressed after treatment with a drug or compound
Resource: https://clue.io/

Up-regulated or higher (24):
ABCC6, ABCC8, ADH5, ADH7, ANKRD12, ANXA2P1, ASAP3, ASRGL1, BEX4, CBLL1, CD40, CDC45, CDHR1, CHRNA5, CLN3, EP300, ERLIN1, GRID2, HACD3, MAIP1, NPHP4, PTK2B, SKIC2, SMC1A

Down-regulated or lower (12):
L1CAM, BCL6, NTRK2, UBR7, PLEKHH3, HADHA, DSG2, CHD8, HNRNPAB, ITM2B, AKR1B1, CBFA2T2
